Organism: Homo sapiens
Source: Harmonizome dataset Tahoe Therapeutics Tahoe 100M Perturbation Atlas
Set type: drug perturbation
Association: gene-drug perturbation associations by differential expression of gene following drug perturbation
Measurement: gene expression by RNA-seq

Increased expression (100):
GRAMD1B, PDE4D, ROBO2, PITPNC1, PM20D1, THSD4, TXNRD1, SAMD4A, ANKRD11, KYNU, FNDC3B, DOCK4, DST, ZFAND3, TBC1D8, MKLN1, PLOD2, VPS13B, SMOC1, CMIP, DOCK5, FAM107B, SVIL, OSMR, MACF1,
ASPH, BICC1, NFAT5, PTK2, HDAC9, RAD51B, TTC28, GBE1, NTN4, USP34, ERRFI1, ASH1L, EFNA5, AGAP1, PDLIM5, JMJD1C, MAML3, GLIS3, BIRC6, SIPA1L1, ARHGAP26, HERC4, PSMD14, HSP90AB1, EXOC6B,
CSGALNACT1, NRG1, WDR43, SMAD2, GLS2, DYNC1H1, IGF1R, RERE, WWOX, NIPBL, ITGA2, ARID1B, MAP3K20, ZBTB20, SMAD3, DSCAM, HIVEP2, SPIRE1, ASAP1, MTHFD2L, WAC, SMYD3, PTPRM, ALCAM, EGFR,
LRBA, RPS4Y1, ZNF638, SHANK2, MAP4K4, PMEPA1, ZEB1, AGO2, MSRB3, TPM4, IMMP2L, SRGAP1, PLEC, ERO1A, BICD1, AKAP13, PYGL, DENND4A, ARIH1, NEDD4L, MTHFD1L, FMNL2, RPTOR, LPP, RICTOR

Decreased expression (100):
FTL TMSB10 GAPDH HSPA5 HSP90AA1 MT2A HSP90B1 RPL19 VIM PTMA RPL23 FTH1 RPLP1 S100A6 PABPC1 PFN1 RPL36 RPS19 TFPI2 YBX1 TAF1D ANXA1 RPS21 RPS8 ATP5F1E
RPL8 EIF4A1 SERF2 HMGB1 RPS27A MYL12B RPL35A S100A9 RPS5 P4HB S100A10 CALM2 RPL12 RPL34 RPS3 SF3B2 FOSB ACTG1 GSTP1 RPL7 RPLP0 RPL17-C18orf32 LGALS1 FNBP1L ARL6IP1
EIF1 ANXA2 HMGA1 RBM25 IER3 RSRC2 RPL18 IFITM3 STC1 JUN DNAJC1 RPS6 IGF2 TPT1 PPP3CA FAU NQO1 TAGLN2 GNAS RACK1 RPS2 RPL26 YWHAZ SLC2A3 TUBB
RPL35 RPL23A HERPUD1 S100A11 RPS27 COXFA4L3 RPS25 RPL32 COX6A1 RPL37A ROMO1 DDIT4 RPS20 LANCL1 TOP2A CNRIP1 CAVIN1 PA2G4 TMPO AZIN1 SCD RPN2 CITED2 TPI1 CALR

Set: Meloxicam_NCI-H2030
Meloxicam perturbation in NCI-H2030 cell line (Tahoe Therapeutics)
